Organism: Homo sapiens
Source: Enrichr library LINCS L1000 Chem Pert Consensus Sigs
Set type: genes differentially expressed after treatment with a drug or compound
Resource: https://maayanlab.cloud/sigcom-lincs/#/Download

Up-regulated or higher (247):
ABCG2, ADGRG6, ADH5, AIF1, ALOX15B, AMACR, AMD1, ANKRD27, ANOS1, ANXA3, AOC1, ASRGL1, ATG3, ATP5MC1, ATP6V1D, BBOX1, BCL2A1, BHLHE41, BLCAP, BMI1, C1QTNF3, CADM1, CASP1, CCL2, CCL5,
CCL8, CCN1, CCN3, CCNA1, CCNB2, CCNF, CD200, CD9, CDH6, CDK17, CDK2, CDKN2A, CFI, CKS2, CLDN3, CLIC5, CLTB, CRYBG1, CSRP1, CX3CR1, CXCL10, CXCL14, CYP1A1, CYP46A1, DACH1,
DDX10, DEGS1, DHRS11, DKK4, DPYSL3, DUSP7, EGR2, EGR3, ELOC, EMX2, ENTPD1, ERVMER34-1, ESR1, F2RL1, FABP5, FAM111A, FASTKD5, FCER1G, FCGR3B, FGF13, FNBP1, FOXJ3, FRMD4B, G3BP1, GAS1,
GBP1, GCA, GCH1, GLIPR1, GLRX5, GMPR, GNAL, GNG11, GNLY, GOLT1B, GPER1, GREB1, GZMA, GZMB, HBB, HBEGF, HCK, HDAC2, HLA-DRB1, HOPX, HSD3B1, HSPA12A, IFI16, IFI27, IFI44,
IFI44L, IFI6, IFIH1, IFIT1, IFIT3, IGF1, IL13RA2, IL32, ISG15, ISOC1, ITGAE, JPT1, KCNAB1, KLF10, KLK7, KPNA2, KRT8, LAMP5, LCP1, LDOC1, LGALS1, LGALS3, LGALS3BP, LMO2, LPAR1,
LRRC17, LY6E, LY86, LYPD1, LYZ, MCAM, MEIS1, MEIS2, MICAL2, MMD, MNDA, MPZL2, MRPS30, MSLN, MTERF3, MUC16, MX1, MX2, MYBL1, NAT1, NCAPD3, NEDD9, NKG7, NMI, NOL11,
NOP56, NR2F2, NRGN, NUSAP1, NXN, NXPE3, OAS3, OGN, PACSIN3, PAK1IP1, PALMD, PCNA, PCP4, PDE4D, PDLIM3, PDZD2, PHTF2, PLCB1, PLIN2, PLK2, PLN, PLXNC1, POLE3, PPBP, PPM1B,
PRDX2, PRF1, PRPF4, PSMB8, PSMB9, PSME2, PTGER4, PTPRD, PTRH2, PWP1, QPCT, RAB32, RANBP6, RBM38, RELB, RFC3, RFK, RLN1, RNF139, RRS1, RSAD2, RTN1, S100A10, SACS, SCG2,
SCML1, SEMA4C, SERPINA1, SETD3, SFN, SFRP1, SIK1, SIVA1, SLC31A2, SLC34A2, SLC47A1, SLIRP, SMPDL3A, SMS, SNCA, SOHLH2, SOX17, SP110, SPON1, SRF, STC1, STK17A, TACSTD2, TAP1, TBPL1,
TFPI2, TKTL1, TM4SF1, TMEM158, TMEM165, TNFAIP2, TOB2, TRIM14, TSLIG3A, TTK, TUFT1, TXNDC9, TYROBP, TYRP1, UCHL3, USP1, VCAM1, WT1, WWC1, WWTR1, YTHDF1, YTHDF3

Down-regulated or lower (244):
ABCC3, ABHD4, ABTB2, ACTA2, ADAT1, ADH1C, ADM, AGR2, AKAP9, AKR1B1, ALCAM, ALDH1A1, ANG, ANKRD11, ANO1, ANXA10, ARHGEF2, ARID1A, ARMCX2, ARMCX3, ARNT2, ASL, ASNS, ASPH, AZGP1,
AZU1, BAG3, BAG6, BCKDHA, BDH1, BEX1, BLNK, BRD2, BRD4, BTG1, C5, C6, C8B, CA2, CBS, CCDC68, CCL19, CD81, CDK16, CDK2AP2, CEACAM6, CEBPG, CES2, CFH, CFHR2,
CHAC1, CITED2, CLASRP, CLCN3, COL1A1, COL1A2, COL6A1, COL6A3, COPE, CRYAB, CTSA, CTSZ, CYFIP2, CYP2C18, DCPS, DDIT3, DDIT4, DDR2, DDX41, DNAJB6, DNAJC10, DNMT1, DPP3, DSP, DUOX2,
EIF3A, EIF4EBP1, EIF4G1, EIF4H, EPS8, ERLIN2, ERO1A, ETFB, ETS2, F5, FAM13A, FASN, FGA, FKBP4, FOXO4, FYN, GAA, GALNT12, GALNT7, GDF15, GLB1, GLG1, GLUL, GOLIM4, GOLM1,
GOT1, GPI, GPX1, GPX2, GRB14, GSE1, HERPUD1, HMGA1, HMGCS2, HMGN1, HNMT, HPX, HSP90B1, HSPA13, IGFBP1, IGFBP2, INHBE, IRS2, ISYNA1, KLF9, LBP, LCN2, LGALS4, LGMN, LONP1,
LOX, LRP5, LRRC23, LRRC41, LTF, MAGED2, MAN2A1, MAP1B, MET, MID1IP1, MORC4, MPDU1, MPO, MUC5AC, MYBL2, MYO6, NBPF10, NDFIP1, NDRG2, NFE2L1, NFE2L2, NME4, NRXN3, NTRK2, NTS,
NUPR1, OLFM1, OSBPL3, P4HA1, P4HA2, PBX3, PCBD1, PCK2, PDGFRA, PDIA4, PER1, PERP, PGD, PHGDH, PHKA1, PLD3, PLOD1, PLPP3, POU2AF1, PPP2R1A, PRKCSH, PRPF8, PRPS1, PSAT1, PSCA,
PTPN7, PXDN, RAB1B, RAD50, RALGDS, RHCG, RNF24, RRAGD, RUVBL2, S100A7, S100P, SATB1, SCD, SDC2, SEC24C, SEC62, SENP6, SERPINH1, SF3B2, SH3BGRL, SHMT2, SLC1A4, SLC2A10, SLC38A1, SLC4A4,
SLC7A11, SLC7A5, SLC9D1, SLIT2, SMARCA1, SNX13, SORBS2, SPAG7, SPINK1, SPRR2B, STAT6, STC2, STEAP3, STK39, SVEP1, SYT17, TACC1, TADA3, TBCB, TCIRG1, TENT5A, TF, TFF1, TIMP3, TIMP4,
TM4SF4, TMEM47, TOX3, TP53BP2, TPP1, TPST2, TRIB3, TSC2, TSC22D3, USP11, UST, VEGFA, VPS52, WSB1, XBP1, YBX3, ZFP36, ZKSCAN1, ZNF274

Gene set: DMNB
